Expression In PC12 Cells With AR112Q Upon Ligand Stimulation GSE50383
Mus musculus, Enrichr library HDSigDB Mouse 2021

Study: GSE50383
Set type: gene signatures collected for Huntington's disease research
Resource: https://www.hdinhd.org/

Genes (66):
Adora2a, Edem1, Fbrsl1, Frrs1, Hey1, Araf, Habp4, Dgkh, Neu1, Ano6, Adarb1, Igsf3, Porcn, Mir181c, Zfp36, Uxs1, Zfand5, Slc4a7, Gadd45g, Kctd16, Ctxn1, Med25, Rab11fip3, Ndrg4, Bmp1,
Meis1, Nppc, Pcyt2, Fads3, Rhob, Wwp1, Gna12, C2cd4a, Dagla, Atxn7l1, Krt18, Ppard, Mest, Dhcr24, Spns2, Rad51, Kcnn3, Fut8, Clmn, Dipk2a, Pde3a, Dip2b, F2rl2, Abca2, Kdm4b,
Pla2g12a, Wnk2, Bok, Gk5, Tada2b, Cnih2, Tmtc1, Dop1b, Nyap2, Hand2, Wdr1, Dnajb1, Actr1b, Ddhd1, Gcgr, Cbll1
